Organism: Mus musculus
Source: LncRNA2Target, expression changes after lncRNA knockdown or overexpression

Genes that go up (807):
6030400A10Rik, Gm16152, Gm15518, 4933430L12Rik, Snora5c, Rps11-ps2, Mmp21, 1700029M20Rik, Lrrtm3, Taf9, Gm16527, Aadacl4, Klk1b16, Ldhc, Igfn1, Zfp647, Pilrb2, Fcrl2, Podxl2, Gm14097, 1700034P13Rik, Gm11789, Tacr2, Gm13854, Gm3511,
Atxn7l1os2, Gm35110, Gm42133, Itih1, Igkv4-63, Syde1, Col28a1, Gm8925, Gm12230, Gm10305, Gm29543, 4921509O09Rik, Gm33035, Rpl31-ps1, Mia, Gm32899, Ankrd40cl, F2, Mir6403, AW551984, 4933436H12Rik, Gm3671, Mir3109, Rhox7-ps2, Tmem61,
Rab38, A330076H08Rik, Or1o4, Gm14636, Gm5340, Gm5789, Aqp4, Pdzrn3, Cryba1, Chrng, Gm5859, C230099D08Rik, Nfkbid, Insm2, Gm39041, Gm18422, Psg19, Or5w9-ps1, Vmn1r209, Vip, Gm12503, Gm16725, Cenpl, Neurl3, Rpsa-ps5,
Cngb3, 1700065J11Rik, A430048G15Rik, Sla2, Pirt, Zfp128, Gm16070, Ube2v1, Otol1, Gm4152, 2810025M15Rik, 4933400F21Rik, Gm4217, 4930488L21Rik, Crygs, Gm5846, Gm6088, Gm40123, Gm26583, Gm807, Gm31786, Rarres2, Grid1, Gm8189, Gm17733,
Zfp282, Gm20043, Ak3l2-ps, Abca15, Gm2774, Hapln2, Gm18132, Eef2, Gm13586, Colgalt2, Gm5451, Cd8b1, Gm38405, H2ac7, C1ql4, Oca2, Gm18407, Gm16069, Cys1, Gm3191, Gm7476, Cenpk, Gm6133, Gm5863, 4933407E24Rik,
Irgc, Fbxw26, Gm18301, Lamp5, A830005F24Rik, 4921522P10Rik, Gm7803, Gm9132, Gm7541, Gm11205, Gm13217, AF357341, C4bp-ps1, Zpbp2, Gm30708, Gm19241, Gm4734, Saxo5, Or52b1, Cytl1, A930036I15Rik, Mir181c, Gm13609, Mir6406, Gm16863,
Asgr1, Pcdhb5, Reg1, Cd101, Lrrc4c, Dcaf8l, Gm8681, Ubxn10, Lmod2, Gm11401, Smim5, Gm9939, Mir3473d, E430021H15Rik, Clstn2, Gm33467, Chil5, Or13c7b, Mir3070b, Gm17743, Gm20501, Septin14, Drc12, Lrrc36, Svet1,
Lce1g, Gm16130, Prg4, Gm13010, Gm11732, Rapgef3os2, Mgat4e, Oasl1, Mycbpap, 1700060J05Rik, Myl2, Hoxb5, Gm16582, 1810019N24Rik, Gm26861, Gm8860, Klhl3, 2610028H24Rik, Hadhb-ps, Rpl10-ps3, Cma2, Gm29383, Sybu, Gm5552, 1500004A13Rik,
Hap1, Ifi202b, Bex6, Gm5459, Spata31d1d, Gm7399, Col6a3, Rpl19, Gm14388, Gm6047, Gm3278, Scd4, Gm30624, 4930519A11Rik, Rpn2, Tex30, Pitpnm2os1, Serpinb5, Fendrr, Gbp11, Muc5b, Gm8556, Gm46336, Gm13015, Gm3333,
4933426K07Rik, Nkx6-3, Zfp781b, Gm5893, Pabpc5, Gm35041, Gm30692, Gm16519, Gm7341, 4930432E11Rik, Igf1, Ptcra, Gm10517, Gm11865, Samd7, Gabra1, Meikin, Gm26666, Gcm2, Gm8173, Hsd17b13, Atp8b4, Mir3076, Adamdec1, Gm9970,
Wap, Gm10636, Ngp, Akr1c19, Pcdhgb1, B230303A05Rik, Padi6, Vmn1r54, Herc6, Mrpl12, A430105J06Rik, Plppr5, 4933406J10Rik, Mccc1os, Gm8410, Cd8a, Cd36, n-TSaga9, Zp3r, 2900079G21Rik, Myoz2, Gm26747, Krt75, Gm11802, Gm18036,
Nlrp5, Acox2, Mageb3, Cep83os, Inka1, Gm10475, Dlg2, 9930111J21Rik2, BC023719, Gm36543, Mindy4, Pigr, Gm10826, Gm11770, BC048559, Kcnj5, Trpc6, Gm17057, 0610039K10Rik, Stc1, Gm6288, Ankef1, Mir7-1, Gm6428, 3110070M22Rik,
Baiap3, 2410137M14Rik, Igkv4-62, Bpifb2, Clec3b, Or2ag13, Fbxo39, Afmid, Mzb1, Sgca, Adgrf4, Rnf212b, Gm14026, 4930555A03Rik, Mei1, Eif1ad12, Spata9, Rps12-ps7, 4930532G15Rik, Hhatl, Gm15682, Zfp820, Gm6811, D530033B14Rik, Gm40603,
Cavin2, Alppl2, Gm36356, Tmem117, Olfm4, Prkcz2, 4930558J22Rik, Cyp17a1, Lrrc75b, Cyp4x1, Gm13392, Gm14117, Hrct1, Baiap2l2, Gm13524, Eif1ad14, Rprl3, Oxt, Lrrc55os, Gm15737, Gm13126, Vmn2r-ps3, Btnl1, Gm3194, Gm9465,
Gm15522, Gm13039, Gm15807, Gm2446, LOC100503047, Hmgn2-ps1, Luzp4, Gm14491, Gpr85, Apoa2, Trav8n-2, Gm13748, Gm9951, 4930412F12Rik, Kif12, Or2v1, Gm4468, Gm33682, Rnf215, Nt5c1b, Gm34376, Gm6823, Spink2, Gm16487, Rab7-ps1,
4932412D23Rik, Il1rap, Gm43263, Duxf4, Nkg7, Rbm15b, Lkaaear1, Gm16675, Gm15880, Rpl10-ps5, Gm14052, Ptgfrn, Gm6578, Or7d12-ps1, Gm2287, Gm20560, Gm16083, Gm31816, Gm19219, Gm17324, Gm14210, Gm12892, Itpa-ps1, Gm8091, Josd1-ps,
Gm5809, Gm12669, Txndc2, 2010013B24Rik, Gm17813, Plcxd3, Gm10353, Cldn1, Fut7, Mir7237, Pde4a, 5430437J10Rik, Marchf10, Try4, Vdac3-ps1, Klk1b3, Gm11478, Gm5092, Psmb7-ps2, 4930401C15Rik, Cd46, Cyp1a2, Entpd4, Tlr11, Gm15942,
Anxa11, BC050972, 1700027J07Rik, Kcnk7, Gm6505, Fsd2, Tmem181c-ps, Gm7463, Gm5912, Lsmem1, Arhgap20, Hoxaas3, Gm7504, Gm8969, Csn3, Figla, Gm4938, Ace2, Gm4780, Apol9b, Gm15080, Gm14326, Mir804, Gm14373, Lgals12,
Rps19-ps7, Ect2l, Far2os1, Gm14317, Ppp1r2-ps2, Gm9791, Dpep2, Rpsa-ps12, Gm4853, 4930557J02Rik, Tprg1, Gm35696, Syt3, Pramel21, Clec4e, Gda, Gm38413, Gm30698, Gm15197, F830016B08Rik, Hfe, Gm12993, Or1p4, Gm4847, Tmc3,
4930512H18Rik, Mir1898, Mir300, Gimap1, Gm18073, 5730403I07Rik, Cd79b, Dmrtc2, Mir7663, Clps, F2rl3, Mir6362, Far1os, Gm7618, Rptoros, 1700030C12Rik, Gm5705, Gm3033, Obox3-ps7, Smlr1, Slbp, Gm26511, Tmem161a, Scn7a, Gm29825,
Timd7-ps, Rps10-ps4, Gm26849, Gm16210, 4921525O09Rik, Tm9sf5, Mir1941, Gm18128, Zfp366, Ube2d2b, Gm7129, Mup-ps18, 9930120I10Rik, Gm13690, Ccdc172, Akr1c13, Ccdc110, Gm8847, Lmntd1, Rpl31-ps14, Prl8a6, Stoml3, Lrrc74b, H4c11, Gm14231,
Lacc1, Gm6419, Atxn7l1os1, Gm4978, 5830432E09Rik, Gm28499, 5330438I03Rik, Adgrg7, Bend2, Mir155hg, Or2c1, Cct7, A930005G22Rik, A930006L05Rik, Snord110, A830036E02Rik, Them6, Gm34885, Bpi, Ankrd55, Gm21388, Il12a, H2-Ab1, H2bc8, Cstl1,
Gm13857, Rab11fip4, Gcsam, Ttll8, Rnf170-ps, Acsm5, Gm1604a, Tff2, Gm2915, Mymk, Gm7730, 9330179D12Rik, Asic4, 1700120G07Rik, Mir130a, Gm15290, Smkr1-ps, Il1a, Rps12-ps5, Krt36, Ca6, Gm7816, Hoxa2, Gm22043, Ighv5-2,
Gm30551, Gm8349, Gm5129, Gm7658, Prl7a1, Mir322, Zfp708, Cdh22, Gm13935, Narf, Spata13, Gm20605, Senp7, 1700034K08Rik, Gltpd2, D030040B21Rik, Gm11793, C230057M02Rik, Gm17509, Ifna13, C530043K16Rik, mt-Co2, Gm15744, Hnf4aos, Nt5c1a,
Gm9673, St6galnac2, Tubb1, E330011O21Rik, Gm18427, P2rx1, Ctrb1, C1qtnf3, Krtap2-22, Alox8, Rpl34-ps2, Dhrs9, 4932415M13Rik, Slc6a2, G630016G05Rik, Gm15821, Gm6786, Gm10463, Gm11878, Zbtb37, A430050A11Rik, 1700003M07Rik, Apol9a, Ifnlr1, Gm39168,
Gm14412, Ly6g6c, Gm10518, Gm10109, Gm8557, Gm13093, Gm36235, Gm14004, Gprasp1, Scube2, Fcrl5, 1700020N15Rik, 4933439J24Rik, Gm4811, 1600017P15Rik, Gm27246, Gm36858, Ldha-ps2, Gm12899, Adamts6, Or2t43, Gm35857, Fut2, Gm12183, Gm8325,
Cimap1d, C030010L15Rik, LOC108168153, Gm2449, Adh4, Csmd1, Rpsa-ps1, 4930557K07Rik, Or10h28, Zp1, Hdhd5, Spmip1, Fam237b, Lrp8os1, Gm16121, Ccdc169, Mnd1-ps, Eif3s6-ps2, Gm4930, Ppp2r2cos, Gnb3, BC048679, Cfap58, Ccdc180, Or52d3,
4930556H04Rik, Lrrc46, Gm12723, Gm46204, Lvrn, C8a, Gm5564, Gm10657, Cyp2w1, Gm2383, Gm37943, Zfyve9, Fam151a, 6530411M01Rik, Gm13653, Gm10472, Pds5b, Snord72, Gm4895, Cfap276, Fgf7, Gabrb2, 8030442B05Rik, H2ac20, Tafa2,
Gm8888, A430073D23Rik, Gm8689, Gm12339, Mir26b, Scn2a, Mdh1b, Gm20470, Tesl1, Lrwd1, D14Ertd670e, Gm18883, Gm8250, Mipepos, Gm11236, Gm6793, Gm13377, Gm29761, Sox9, Gm6335, Gm18791, Tubb5, Gm6286, 1700017M07Rik, Lce1c,
Tnn, 4930550C14Rik, Ube4bos1, Avp, 2310003N18Rik, 9430002A10Rik, Gm15560, Sstr4, Epsti1, Aqp9, C030029H02Rik, 2610016A17Rik, Gm7979, Gm40884, Gm40662, Dnaaf6, BC107364, Gm9104, Sema6c, Gm20139, Gm27254, Gm15477, Or5c1, Zfy2, Tmc1,
1600029O15Rik, Mir150, Cidec, Gm34471, Gm34006, Gm11993, B230323A14Rik, Spatc1l, Abhd12b, Gm17875, Gpr37, Cacna2d4, Rps27a-ps3, 1110059G10Rik, Gm15624, 9430087J23Rik, Oprm1, Gm38058, Gm8094, H2-Oa, Ighm, Gm15610, Nmur2, Fau-ps2, Lbp,
Ccdc201, Gm12490, Tpt1-ps5, Gm16570, Styxl1, Eif1-ps1, Or1f19, Trpm8, 1700010K24Rik, 4930535L15Rik, Or1v1-ps1, Gm5373, Gm8957, E330023G01Rik, Gm4977, Onecut3, Zfp974, Mir6999, Gm5473, Gm29183, Clec11a, Btf3-ps11, Gapdh-ps15, Pramel40, Tspan2os,
Cftr, Gm19935, Mrfap1, Gm17949, Cyp4f14, Gm15539, Tdrd9

Genes that go down (158):
Nkx2-1, Dpf3, Cebpa, Basp1, Tef, Alyref2, Myof, Gm7285, Gm28535, Il25, Eif5a, Gm34552, Gns, Zbed5-ps, Zfp511, Havcr2, Erln, Spryd7, Gm13777, Rpl27a, Gabrr1, Fcgr2b, Gm6433, Sh3bgrl2, Cdh15,
AI182371, Syt16, Ing4, Gm3264, Ak2, Gm43549, Mir186, 2300009A05Rik, Tmem275, Rhox13, Mansc1, Lrrc10b, Aktip, Gm38979, Galnt16, Aldh1a7, 4933408J17Rik, Gm12404, Slc12a4, Gm26710, Gm19040, Gm9750, Gm26910, Gm13194, Myo7b,
Rpl22-ps1, Gm14453, Etnk1, Smyd1, Rps24, Stk16, Gm12960, Ca12, Ccdc122, Rps2, Dop1a, 1810013D15Rik, Klk1b24, Snord34, Prrx1, Snrpe, 2610037D02Rik, Zp3, Dido1, Scarna8, A330035P11Rik, Wdr20rt, Eya4, Nkx2-3, Tap1,
Ist1, Gm10254, Gm15396, 1700020L24Rik, Slc22a20, Cep112it, Cdh6, Unc45bos, Gm18737, 9330102E08Rik, 8030453O22Rik, Gm4787, Gm19178, Rarres1, Zfp628, Lynx1, Spocd1, Cldn5, Rpl28-ps3, 4930517G19Rik, Or4q3, Stum, Gm16239, 9030407P20Rik, Gm19265,
Rgs2, Poc1b, Rpl27rt, Or6c8, Gm10053, Pla2g2e, C030037D09Rik, Mir5620, Nfic, Cd4, 2810403D21Rik, 6430550D23Rik, 9430060I03Rik, Topaz1, Ggt6, Kat6b, Ngf, Tfb2m, Lrrc75aos1, Tomt, Rpsa, Hps6, Gm12922, Dhrs13os, Ube2q2l,
1700102P08Rik, Ppp1r14a, Trpv5, Vrk3, 5330413P13Rik, 1700056N10Rik, Ifitm10, Scyl2, Gpr156, Rps19-ps3, Zeb1, Dnali1, Ybx1, Gm15672, Gapdh, Gm14418, Ceacam2, Xrcc3, Gm40983, A730082K24Rik, Pigz, Gm12463, Grep1, Fam162b, Gm4890,
Lnpep, Gabra4, Zfp668, Rgcc, Ankrd45, H2ac12, Gm45521, Mir697

Experiment: Evxlas experiment 204
